# LJP006 HA1E 24H-PD-0325901-1.11

Organism: Homo sapiens
Source: Enrichr library LINCS L1000 Chem Pert
Set type: genes differentially expressed after treatment with a drug or compound
Resource: https://clue.io/

Up-regulated or higher (86):
NEFH, GADD45B, SLPI, DEPTOR, SULF1, CSRP2, GPRC5A, TMSB15A, CCL2, AOPEP, RTN1, CRABP2, ATF3, MUC1, COL5A2, COL9A2, OPTN, TSC22D3, GP2, COL9A3, CALB1, SAMD4A, IFIH1, ACTC1, STOM,
STMN2, EDN1, IFI27, CRYAB, H2AC6, PIR, BMP4, NEFL, GBP1, TNFSF10, RGS16, OAS3, NUPR1, IFI35, LPL, TGFBR3, CAPN1, LCN2, SOD2, TUFT1, DDR1, CNN1, CFLAR, BAMBI, MFAP5,
APOD, IFITM1, CSRP1, NEDD9, SORBS1, OAS1, SLC1A4, GREM1, GPC1, CDKN2A, ASNS, SCUBE2, ASS1, COL11A1, PLAAT3, CELF2, IL32, PCP4, ISG20, VSNL1, SLC1A3, STAT1, FBLN1, PDGFRL, SOX2,
ICAM1, FHL1, GSN, EFNA1, EPB41L3, MX1, CRYM, AQP1, IRF9, DEPP1, HERC5

Down-regulated or lower (39):
- MET (MET proto-oncogene, receptor tyrosine kinase)
- IARS2 (isoleucyl-tRNA synthetase 2, mitochondrial)
- FAS (Fas cell surface death receptor)
- THBD (thrombomodulin)
- STAR (steroidogenic acute regulatory protein)
- BCL11B (BCL11 transcription factor B)
- ANPEP (alanyl aminopeptidase, membrane)
- COL6A3 (collagen type VI alpha 3 chain)
- FABP1 (fatty acid binding protein 1)
- HSPH1 (heat shock protein family H (Hsp110) member 1)
- ALDH5A1 (aldehyde dehydrogenase 5 family member A1)
- COLEC11 (collectin subfamily member 11)
- LDB2 (LIM domain binding 2)
- MAPK13 (mitogen-activated protein kinase 13)
- HSPD1 (heat shock protein family D (Hsp60) member 1)
- ABCC3 (ATP binding cassette subfamily C member 3)
- IL1R2 (interleukin 1 receptor type 2)
- VNN1 (vanin 1)
- PEG3 (paternally expressed 3)
- FOSL1 (FOS like 1, AP-1 transcription factor subunit)
- KRT81 (keratin 81)
- FABP5 (fatty acid binding protein 5)
- AKR1C3 (aldo-keto reductase family 1 member C3)
- EGR3 (early growth response 3)
- LGALS2 (galectin 2)
- STC1 (stanniocalcin 1)
- FYB1 (FYN binding protein 1)
- NRP1 (neuropilin 1)
- EREG (epiregulin)
- EGR1 (early growth response 1)
- GLRX (glutaredoxin)
- DUSP6 (dual specificity phosphatase 6)
- IGFBP1 (insulin like growth factor binding protein 1)
- C7 (complement C7)
- PSPH (phosphoserine phosphatase)
- CCND1 (cyclin D1)
- CXCR4 (C-X-C motif chemokine receptor 4)
- FXYD2 (FXYD domain containing ion transport regulator 2)
- XIST (X inactive specific transcript)
